Organism: Homo sapiens
Source: Harmonizome dataset DeepCoverMOA Drug Mechanisms of Action
Set type: drug perturbation
Association: gene-small molecule associations by differential expression of gene following small molecule perturbation
Measurement: protein expression by mass spectrometry

High expression (100):
- ABCC9 (ATP binding cassette subfamily C member 9)
- SCNN1A (sodium channel epithelial 1 subunit alpha)
- RAB30 (RAB30, member RAS oncogene family)
- TMEM64 (transmembrane protein 64)
- PEX7 (peroxisomal biogenesis factor 7)
- FDFT1 (farnesyl-diphosphate farnesyltransferase 1)
- SUCO (SUN domain containing ossification factor)
- TMEM40 (transmembrane protein 40)
- ZNF594 (zinc finger protein 594)
- PRRX2 (paired related homeobox 2)
- INAVA (innate immunity activator)
- DENND2B (DENN domain containing 2B)
- PRXL2C (peroxiredoxin like 2C)
- FHIP1A (FHF complex subunit HOOK interacting protein 1A)
- ZNF107 (zinc finger protein 107)
- PCBD1 (pterin-4 alpha-carbinolamine dehydratase 1)
- CCDC82 (coiled-coil domain containing 82)
- SMO (smoothened, frizzled class receptor)
- TMPO (thymopoietin)
- TECPR1 (tectonin beta-propeller repeat containing 1)
- ING3 (inhibitor of growth family member 3)
- MSRB2 (methionine sulfoxide reductase B2)
- TSPAN3 (tetraspanin 3)
- NPDC1 (neural proliferation, differentiation and control 1)
- UQCR10 (ubiquinol-cytochrome c reductase, complex III subunit X)
- MSH5 (mutS homolog 5)
- ZNF567 (zinc finger protein 567)
- MGMT (O-6-methylguanine-DNA methyltransferase)
- ABHD2 (abhydrolase domain containing 2, acylglycerol lipase)
- CENPH (centromere protein H)
- ZNF446 (zinc finger protein 446)
- ZFP30 (ZFP30 zinc finger protein)
- ZNF814 (zinc finger protein 814)
- PROS1 (protein S)
- SGSM1 (small G protein signaling modulator 1)
- MNT (MAX network transcriptional repressor)
- TMEM231 (transmembrane protein 231)
- TTPA (alpha tocopherol transfer protein)
- COQ4 (coenzyme Q4)
- GAS2L1 (growth arrest specific 2 like 1)
- INVS (inversin)
- ATF6B (activating transcription factor 6 beta)
- EFCAB7 (EF-hand calcium binding domain 7)
- RNF130 (ring finger protein 130)
- TRIM15 (tripartite motif containing 15)
- HSPA8 (heat shock protein family A (Hsp70) member 8)
- RSAD1 (radical S-adenosyl methionine domain containing 1)
- FBXW7 (F-box and WD repeat domain containing 7)
- BAIAP2 (BAR/IMD domain containing adaptor protein 2)
- PCBD2 (pterin-4 alpha-carbinolamine dehydratase 2)
- NGFR (nerve growth factor receptor)
- H3-3A (H3.3 histone A)
- DOHH (deoxyhypusine hydroxylase)
- RAB11FIP4 (RAB11 family interacting protein 4)
- VCF1 (VCP nuclear cofactor family member 1)
- COMMD9 (COMM domain containing 9)
- ANAPC11 (anaphase promoting complex subunit 11)
- NFKBIA (NFKB inhibitor alpha)
- PKNOX1 (PBX/knotted 1 homeobox 1)
- CABLES2 (Cdk5 and Abl enzyme substrate 2)
- CLTCL1 (clathrin heavy chain like 1)
- POMT1 (protein O-mannosyltransferase 1)
- CMC4 (C-X9-C motif containing 4)
- FAM117B (family with sequence similarity 117 member B)
- FAT4 (FAT atypical cadherin 4)
- DCLRE1A (DNA cross-link repair 1A)
- COX19 (cytochrome c oxidase assembly factor COX19)
- CEP72 (centrosomal protein 72)
- MIMS2 (mitochondrial inner membrane structural 2)
- E2F7 (E2F transcription factor 7)
- DNAAF2 (dynein axonemal assembly factor 2)
- BCLAF3 (BCLAF1 and THRAP3 family member 3)
- ONECUT2 (one cut homeobox 2)
- CCDC85B (coiled-coil domain containing 85B)
- REEP1 (receptor accessory protein 1)
- ADGRL1 (adhesion G protein-coupled receptor L1)
- NBPF20 (NBPF member 20)
- GSE1 (Gse1 coiled-coil protein)
- LTAP1 (lipid transport auxiliary protein 1)
- LTBP1 (latent transforming growth factor beta binding protein 1)
- UNC13D (unc-13 homolog D)
- DPY19L2 (dpy-19 like 2)
- HFE (homeostatic iron regulator)
- FAM111A (FAM111 trypsin like peptidase A)
- SP140L (SP140 like nuclear body protein)
- NLGN2 (neuroligin 2)
- ASB13 (ankyrin repeat and SOCS box containing 13)
- CCDC90B (coiled-coil domain containing 90B)
- MAN2A2 (mannosidase alpha class 2A member 2)
- ABCF1 (ATP binding cassette subfamily F member 1)
- DST (dystonin)
- NIPSNAP3A (nipsnap homolog 3A)
- SIK2 (salt inducible kinase 2)
- ZC3H6 (zinc finger CCCH-type containing 6)
- GNAZ (G protein subunit alpha z)
- ANKRD12 (ankyrin repeat domain 12)
- ABHD4 (abhydrolase domain containing 4, N-acyl phospholipase B)
- HOXA10 (homeobox A10)
- IFIT1 (interferon induced protein with tetratricopeptide repeats 1)
- KLHL9 (kelch like family member 9)

Low expression (100):
- IFI30 (IFI30 lysosomal thiol reductase)
- PIP (prolactin induced protein)
- HAS3 (hyaluronan synthase 3)
- TRIM29 (tripartite motif containing 29)
- CEMIP (cell migration inducing hyaluronidase 1)
- TM2D3 (TM2 domain containing 3)
- GREB1 (growth regulating estrogen receptor binding 1)
- ITFG2 (integrin alpha FG-GAP repeat containing 2)
- KMT2B (lysine methyltransferase 2B)
- SH2D5 (SH2 domain containing 5)
- IRAK2 (interleukin 1 receptor associated kinase 2)
- ARL14EPL (ARF like GTPase 14 effector protein like)
- SASH1 (SAM and SH3 domain containing 1)
- ST6GAL1 (ST6 beta-galactoside alpha-2,6-sialyltransferase 1)
- ITGB8 (integrin subunit beta 8)
- MYH16 (myosin heavy chain 16)
- PKHD1 (PKHD1 ciliary IPT domain containing fibrocystin/polyductin)
- DHRS3 (dehydrogenase/reductase 3)
- HEMK1 (HemK methyltransferase 1, mitochondrial release factors N(5)-glutamine)
- PGPEP1 (pyroglutamyl-peptidase I)
- FGB (fibrinogen beta chain)
- HAPLN3 (hyaluronan and proteoglycan link protein 3)
- PLAUR (plasminogen activator, urokinase receptor)
- NOS3 (nitric oxide synthase 3)
- RNF13 (ring finger protein 13)
- KLHL5 (kelch like family member 5)
- MEX3C (mex-3 RNA binding family member C)
- ATG13 (autophagy related 13)
- RGN (regucalcin)
- DNAH2 (dynein axonemal heavy chain 2)
- E2F8 (E2F transcription factor 8)
- B4GALNT1 (beta-1,4-N-acetyl-galactosaminyltransferase 1)
- SCAND3 (SCAN domain containing 3)
- TNNI3 (troponin I3, cardiac type)
- PDIA4 (protein disulfide isomerase family A member 4)
- B4GALT5 (beta-1,4-galactosyltransferase 5)
- DUSP5 (dual specificity phosphatase 5)
- SATB1 (SATB homeobox 1)
- CNNM1 (cyclin and CBS domain divalent metal cation transport mediator 1)
- HMBOX1 (homeobox containing 1)
- ENTREP3 (endosomal transmembrane epsin interactor 3)
- ZNF280B (zinc finger protein 280B)
- MCPH1 (microcephalin 1)
- CTDSPL (CTD small phosphatase like)
- BET1L (Bet1 golgi vesicular membrane trafficking protein like)
- SELENOW (selenoprotein W)
- CNBP (CCHC-type zinc finger nucleic acid binding protein)
- RGS19 (regulator of G protein signaling 19)
- PALM3 (paralemmin 3)
- ZNF282 (zinc finger protein 282)
- RABEP2 (rabaptin, RAB GTPase binding effector protein 2)
- DNM1 (dynamin 1)
- CDC37 (cell division cycle 37, HSP90 cochaperone)
- PXN (paxillin)
- MKRN4P (makorin ring finger protein 4, pseudogene)
- CRABP2 (cellular retinoic acid binding protein 2)
- ANKS6 (ankyrin repeat and sterile alpha motif domain containing 6)
- INO80D (INO80 complex subunit D)
- LTBP3 (latent transforming growth factor beta binding protein 3)
- ZBTB3 (zinc finger and BTB domain containing 3)
- SEMA6B (semaphorin 6B)
- RFX3 (regulatory factor X3)
- ZNF566 (zinc finger protein 566)
- GATA6 (GATA binding protein 6)
- PLEKHA8 (pleckstrin homology domain containing A8)
- DBNL (drebrin like)
- ICAM5 (intercellular adhesion molecule 5)
- PGGHG (protein-glucosylgalactosylhydroxylysine glucosidase)
- NFE2L1 (NFE2 like bZIP transcription factor 1)
- VPS13A (vacuolar protein sorting 13 homolog A)
- DOCK11 (dedicator of cytokinesis 11)
- TNFRSF12A (TNF receptor superfamily member 12A)
- RCOR1 (REST corepressor 1)
- ULBP1 (UL16 binding protein 1)
- EPB41L1 (erythrocyte membrane protein band 4.1 like 1)
- GPRC5A (G protein-coupled receptor class C group 5 member A)
- PPP2R2D (protein phosphatase 2 regulatory subunit Bdelta)
- SPATA2L (spermatogenesis associated 2 like)
- MED30 (mediator complex subunit 30)
- PCMTD1 (protein-L-isoaspartate (D-aspartate) O-methyltransferase domain containing 1)
- MGLL (monoglyceride lipase)
- CLN8 (CLN8 transmembrane ER and ERGIC protein)
- CPA4 (carboxypeptidase A4)
- SUPT4H1 (SPT4 homolog, DSIF elongation factor subunit)
- CCDC9B (coiled-coil domain containing 9B)
- C1orf226 (chromosome 1 open reading frame 226)
- XRCC5 (X-ray repair cross complementing 5)
- MSL3B (MSL complex subunit 3B)
- SERPINE1 (serpin family E member 1)
- GID8 (GID complex subunit 8 homolog)
- SEC14L1 (SEC14 like lipid binding 1)
- SARAF (store-operated calcium entry associated regulatory factor)
- SPTA1 (spectrin alpha, erythrocytic 1)
- IGFN1 (immunoglobulin like and fibronectin type III domain containing 1)
- ROS1 (ROS proto-oncogene 1, receptor tyrosine kinase)
- NPHP3 (nephrocystin 3)
- ARL6IP1 (ARL6 interacting reticulophagy regulator 1)
- ARHGEF35 (Rho guanine nucleotide exchange factor 35)
- GLS (glutaminase)
- CXXC5 (CXXC finger protein 5)

Gene set: AM095
Link: https://pubchem.ncbi.nlm.nih.gov/compound/53303875
